Gene set: CRCGN015_MCF10A_48H:H08
Species: Homo sapiens
Database: Harmonizome dataset Carcinogenome Chemical Perturbation Carcinogenicity Signatures
Description: 4-aminostilbene 33.46 um perturbation at 48 h in MCF10A (Carcinogenome)
Set type: small molecule perturbation
Association: gene-small molecule perturbation associations by differential expression of gene following small molecule perturbation
Measurement: gene expression by L1000 assay

Increased expression (108):
WIF1 KIF5C TRAPPC6A DUSP11 KLHL21 GDPD5 IPO13 PRR7 JPH2 HS2ST1 NXPE3 NELL2 HMX1 EPB41L1 PSMD2 HOXD11 IL12A SPOCK3 VPREB1 HPD MCF2L2 ASIC4 SCAND1 SBSPON LBX1
PHF14 DPF1 APOM ZNG1A CBX8 CELF3 ZXDB DLL3 SLC2A11 GFRA1 PRSS21 SLC35F5 SCN1A DUSP9 LOC128966601 CBLL1 GIPR MTMR12 TEF TRMT9B ZXDA CPLX2 NXPH4 ARMCX4 FGF3
SLC9A3 MREG DGKE IL4R RAD51B SV2C FN3K PLEKHH3 SERF1A ARHGEF17 RRP8 ZNF180 ZNF549 THAP9 AIG1 SLC18A3 FBXO46 POLD3 BRSK2 PPP4R3B ROM1 EVL TRIM11 NDST1 RBP1
KRT83 RCAN3 BARX1 MAP3K20 SERPINF2 IFT22 LHX5 TM4SF5 LAPTM4A EMSY MYL6 CRYGB CBX2 SUV39H2 RXFP3 TREM2 PRKAA2 TTBK2 ZNF675 RIPPLY3 MED9 AKT2 SNTG2 DYRK1B ZFP69B
CLEC2D PURG MROH9 PCDHGB5 LRRTM2 AKIP1 PPFIA4 IMPACT

Decreased expression (28):
PPP2R3C, MRPS2, CEBPZ, SRP54, MAPK1IP1L, LOC124908558, NRDC, MCUR1, CH25H, ATP11B, AP5M1, JMJD1C, GALNT11, LRPAP1, TMEM131L, VIM, BAZ1A, SNCA, TARBP1, PPARG, RBL2, SLC16A7, TCTA, FAM13A, CIAPIN1,
UBA3, SCFD1, SLC35F2
